# CRCGN008_HEPG2_24H:F22

Organism: Homo sapiens
Source: Harmonizome dataset Carcinogenome Chemical Perturbation Carcinogenicity Signatures
Set type: small molecule perturbation
Association: gene-small molecule perturbation associations by differential expression of gene following small molecule perturbation
Measurement: gene expression by L1000 assay

triprolidine.hcl monohydrate 4.75 um perturbation at 24 h in HEPG2 (Carcinogenome)

Increased expression (45):
HERC6, SLC27A3, ARL4C, TRIM13, PLS1, STIMATE, HLA-DRA, LOC122526780, PRR15L, GPATCH8, RXYLT1, SRC, GPER1, SLC75A1, KIF20A, NFATC4, ADAT1, IL10RB, EZH2, SIRT3, PSMB8, WDTC1, DNAJC15, FBXO17, PHACTR4,
TTLL1, DNMT3A, CTNNB1, RPGR, KIF18A, MEGF8, DNAH7, ZNF324B, BIRC2, MARCHF2, HEBP1, DCAF10, CD40, CFHR2, ILF2, C8G, RAB5C, TDRD7, CAPRIN1, IFT88

Decreased expression (42):
LDHD TIMM9 SLC35F2 NGRN TLCD3A NT5DC2 ADI1 DNAJA3 HLA-DMA DNTTIP2 MAPK13 GNAS TM9SF3 PEG10 SCAND1 SGCG LSM5 ABCA12 MRPS33 DNAJB6 OXA1L LOC107986346 PIGK NDUFB3 NDUFA3
SCAF8 AZGP1 H2AJ MRPL46 TXNDC9 ISCU DENR CLCC1 NOP14 NDUFA1 COX7C PIGP CCL21 ACYP2 GRWD1 RPS6KB1 KRABD4
